Silenced gene: RNASET2
Species: Homo sapiens
Database: CM4AI KOLF21J CRISPRi Gene Perturbation Atlas, Harmonizome

Up-regulated genes (249):
RHAG, NPIPB15, KMO, KLRF1, TINAG, NAXE, CAPNS2, RGPD3, NT5C1A, LACTBL1, C17orf113, EVI2A, CARD6, OR4D10, LRRC32, PPIC, TMEM176B, CD160, ORM1, GABPA, PIERCE1, ZPBP, CRYGN, WEE2, SLC25A12,
CARD18, KLRK1, TCEAL7, OPTC, CFI, RUFY4, KLHL30, AOC3, SLITRK1, TRIM60, KCNK13, GLUD2, CLCN1, TPP1, PRSS50, FITM1, VKORC1L1, CYP2A6, XKR4, TMEM190, BMP8A, SPMAP1, MGAM2, PRG4, SRPX,
TOMM5, PRG2, PLA2G2C, NYNRIN, TADA2A, FAM110D, PDE6A, CLEC2A, CDKN2A, LRRD1, ACADL, ADAM2, LARP4, BCO1, THBD, SLC6A20, VCF2, SOST, CXorf49C, LANCL2, AXDND1, CCNO, TOX, OR2B6, DNAJB7,
TMPRSS11D, ASIC3, SLC22A14, GPR61, CD177, A2ML1, P2RX2, COPZ2, CD6, SLC2A2, EPHX4, ZNF780A, PRSS37, SLC13A4, OR5AN1, NRGN, MS4A12, PARP15, MYH6, SH2D6, FXR2, CNGB3, LGALS14, SFTPD, BCL2L15,
CYP26B1, SBSN, HTR3E, CCL27, C1QTNF9, SHOX, LRRC45, DIAPH3, RIPPLY2, DHH, PRSS33, OR2A1, PHOSPHO1, PIRT, FGF7, FRY, ZNF675, SLC6A17, TRMT2A, CD19, GCOM1, B3GNT8, ROM1, SFTPB, OVCH2,
PODXL, SAPCD1, PRB1, GJD2, B4GALT6, SIRPB2, CHRNA10, CYP2C18, SPHK1, SERPINA5, PRDM9, CSF1, SPAG8, IRX3, FGL1, NIPAL2, RGS3, TMEM236, WNT16, ZNF646, ADI1, XCL1, DAPK1, TMEM132E, OLIG1,
ZNF683, FAM90A12, SIAH3, ATOH1, KRTAP5-11, PKDREJ, ESD, ICA1, FGF2, HAO2, CLEC4C, OR2T8, HAL, VIPR2, HTRA4, ABCA4, CCDC197, SP7, CFAP43, GYPB, ALG10B, SYPL2, GMNC, LMX1A, ARL13A,
LPAR5, RNF39, PLIN3, ZNF556, TNFRSF9, SLC60A2, TRDN, PIGA, COL6A5, CYP3A4, OLFM4, RPE65, PASD1, MNX1, ASIC4, NPIPB8, C11orf91, CHRM1, C4BPA, CD3E, BRWD3, GFI1B, GAD2, PRR23A, BLNK,
LRCH4, OSCAR, SRGN, MRPL40, H3C1, MYZAP, GLYATL3, AFAP1L2, TRIM7, NDRG1, MYOM3, OR14A2, NALCN, SLC9A3, CXCL3, EPN3, ASAH2, JAG2, CHAD, FBXO2, LRRC73, IL1R1, IL7R, GSTT2, RAP2A,
PGBDF, PLG, ZBTB17, H2BW2, KCNT1, TFEC, SLC17A2, CLPTM1L, GCNT3, TPTE, C19orf67, TMOD4, PLD6, TNFSF13, AMN, CXorf58, FAM163A, CEP170B, MGMT, COXFA4L3, MRO, LBX2, MMP10, TNR
